Gene set: EXOC5
Species: Homo sapiens
Database: Harmonizome dataset CM4AI KOLF21J CRISPRi Gene Perturbation Atlas
Description: exocyst complex component 5. The protein encoded by this gene is a component of the exocyst complex, a multiple protein complex essential for targeting exocytic vesicles to specific docking sites on the plasma membrane. Though best characterized in yeast, the component proteins and functions of exocyst complex have been demonstrated to be highly conserved in higher eukaryotes. At least eight components of the exocyst complex, including this protein, are found to interact with the actin cytoskeletal remodeling and vesicle transport machinery. The complex is also essential for the biogenesis of epithelial cell surface polarity. [provided by RefSeq, Jul 2008] (NCBI Entrez Gene Database, 10640)
Set type: gene perturbation
Association: gene-gene perturbation associations by differential expression of gene A following perturbation of gene B
Measurement: gene expression by RNA-seq

Increased expression (532):
CNP, SYNE1, EFCAB7, SCYL1, EBLN2, GANC, FYCO1, LTBP3, TSSC4, ARFGAP3, IL13RA1, S1PR2, PI4K2A, ZNF26, MORN4, IGSF9, DFFB, KLK14, VWCE, ARHGAP18, SAMD13, METAP1D, ZNF622, TFIP11, P2RX7,
C3orf70, PLAUR, TERT, DDX52, AP1M1, KIF1A, DNALI1, SLC27A1, MPP3, TTLL3, TTLL7, ACTR8, RNF141, PIK3R5, VSIG10L, NECAB3, LOC730098, ARHGEF1, PAQR8, ADAMTS2, FADS3, PAPPA, ATL1, TRMT61A, FSTL5,
IL6ST, TSPYL2, BCL6, INMT, TRMT9B, ODAD3, MIDEAS, ATP10A, HGSNAT, PLPPR5, H2AC12, ZNF792, PLPPR1, EFNB3, ZNF415, CPEB3, SHISAL2B, CETN2, ARHGAP26, ELMO3, ERN1, PNMA1, SOX18, ZDHHC1, GPR155,
DNAI3, QRFPR, VPS11, P4HA3, ZBTB49, PDZD7, COLGALT2, EHHADH, PROKR2, CFAP299, MBLAC2, GLS2, MNT, CALHM6, ARHGEF4, SLC66A1, INKA1, PGBD1, MED25, C1QL1, SKIDA1, GBA1, ZFYVE1, PLXDC1, ADRB2,
SPACA6, PLIN5, ANKRD23, FUCA1, DUS3L, KICS2, RIMOC1, PARP9, NPIPB2, IL17RE, DRC10, CHD9NB, OR6A2, ETNK2, CA11, CD164L2, SH3RF2, SH3RF3, ZNF615, PLAG1, RMP24, CBY3, MCOLN3, PARD6A, RUMY4,
SPMIP5, NUDT19, LGI2, SARS2, TMEM82, PCGF1, DPPA2, ZBTB33, TDRD3, TDRD1, ZNF182, ZNF189, MTERF2, MYEF2, HECTD3, KCNMB3, SNAP29, ASPG, FN3K, IL17RC, ZNF181, DNASE2, ANKRD34B, ZNF552, SENP3,
BSN, PLSCR4, RGL2, PNMA8C, RMC1, LIPT2, MKX, HAUS7, UCP3, UBXN8, ESRP2, CLDN16, RBM48, MPPED1, CAPN3, BCDIN3D, HID1, ITPRIP, CNNM4, ZAR1L, BAK1, CLSTN3, PDE1C, GPX3, A2M,
PRRT4, FKBP2, SCN7A, ADGRB1, TCF24, PRR5, C1orf74, PYROXD2, FAM107B, ATP6V1G2, ANO4, APOBEC3D, ZNF227, LPIN3, ASPNAT, CASZ1, FMO4, SH2D2A, SCN4B, DPP7, TMPRSS7, DECR2, SDR16C5, F8, SH3BP5,
SPATA20, RAB37, CATSPERB, VGLL3, NBPF12, C6orf141, PPP1R17, DUSP5, ALDH4A1, KLHL35, C16orf95, H2BC12, MEP1A, TAS2R31, WDCP, PCOLCE, ACTRT3, DNAI2, CTBS, MS4A6E, GPR3, CSRP1, MVP, CD4, IL4I1,
STK40, RIT2, HRH3, TPRN, SIX1, ZMAT5, HTD2, LRFN1, LRFN4, H2AC21, FOSL2, CD79B, CTU1, HCN3, GLA, CARMIL2, JCAD, RIDA, AKR1E2, ACMSD, BIK, CBARP, RRAGB, GGT1, IFIT5,
CACNA1G, PCDHB12, PNMA8A, LGALS7B, IRF7, IRF4, YPEL4, CLEC4C, DLL3, GRK4, LYG2, EFCAB6, MAP3K15, MAN2A2, GHDC, CUEDC1, IGFBP5, ZNF7, ESYT3, TIGD1, FAM163B, OS9, SH2D4A, SLC52A2, TMEM204,
SCT, GOLGA6A, ZNF625, WDR47, RIMS3, KLF7, KLHDC9, KCNK6, DOHH, CHAC2, PPP2R1B, ZMYND15, TMEM54, DNAJC28, ZNF385A, PICK1, AK8, EXOSC4, FAM174B, CNBD2, TMEM150B, ACRV1, SULF2, HVCN1, FNDC4,
KCTD12, FBXO32, PMP2, STK11IP, DOC2A, SMYD5, TULP1, SARM1, PTPN18, OPTC, GLT8D2, HFE, ZNF213, DAGLA, FBF1, INSL6, KLHL14, ZNF383, NBPF20, ADCY5, TBKBP1, PYY, ENTPD6, PSMB9, TAP2,
ADRA2B, SYT7, SCHIP1, SMPD2, UNC5D, DENND2D, U2AF1L4, WDR13, POMT2, ARHGEF37, HERC6, CAMLG, MSR1, PROK2, SNCG, NRIP2, OR2F1, THNSL1, VWA3A, SLC4A5, BCORL1, PLD1, C8orf34, GPC5, FAT2,
TYMP, MYO15B, SVOPL, PYGO1, VWF, CHST10, RFNG, LMOD1, CEBPD, EPHB6, IL34, ALG14, DCHS1, MMACHC, MMP17, GRIN2C, ZFYVE19, PMS2, PYGB, ARHGEF25, PPP1R3D, AMDHD1, MANF, EIF3M, SLC22A4,
BPIFC, COL2A1, BLOC1S3, LTBR, WFDC13, ZNF488, GRM5, GK, ICAM4, ENG, FBRS, POFUT1, PRSS22, SLC25A28, ST8SIA4, ZNF395, TRMT10B, CNDP1, EFEMP1, VEGFA, CKAP2L, NELL1, RGN, CLCN2, NPAS2,
PURA, MGAT3, DPYSL4, NOS1, CHAD, BCAS1, CHD1L, VPS9D1, POU3F2, TTC6, PHYHD1, BMP4, LGALS9, PAQR6, LPAR4, MYO1H, XPA, SLC8A3, TCEAL1, DERL3, REM2, SLC22A7, SLC22A6, CHRNB4, ZNF878,
ATP1A3, ZNF311, PLEKHH3, CACNA2D4, ADRA1A, NDUFS1, FAT3, ZNF677, GULP1, MAGI3, DTD2, TMEM170A, TRAK2, PACRGL, RHPN2, EARS2, DENND4A, MPHOSPH10, GFM1, HMGN3, TSPO, ACVR1, SPOCK3, WWOX, ESYT2,
BAZ2B, ZNF608, PICALM, SSR1, NOLC1, C12orf75, GYG2, NDUFA5, VHL, PRPF38A, PCLAF, CHEK2, SIPA1L2, EIF2B3, DNAJC16, SOX4, KHDRBS1, KIF4A, IFITM3, SEMA3E, MCM3, MFGE8, PHF20, ATXN7L1, ABCC1,
KCNQ5, PCDH18, SCNN1A, ETF1, CRACD, SHCBP1, PLPBP, SERINC3, APP, OBI1, YJEFN3, ENPP4, POU3F4, ATG16L1, HEMK2, ZNF384, CLCN7, LRMDA, NFASC, FLYWCH1, ZNF174, NEK5, PCDHA10, NDST3, ZFYVE28,
RBBP9, C14orf39, MAP1LC3B2, CCDC60, BSPRY, RPGRIP1, HACD4, LRRCC1, ZNF621, TMEM62, CHAC1, EML3, HSD11B1, APOO, BCL6B, NAAA, PPME1, KIF18B, FANCM, MTMR2, EIF2S1, DTWD1, LIMA1, PPP4R1, NALF1,
COPZ1, PPP2R5C, MAN1C1, ADAMTS16, SRRM2, PHF21A, WWC2

Decreased expression (282):
MARCHF3, TMX3, FOXH1, UTP11, SLC35G2, GALNT1, RPS6KC1, ZNF219, UBE2G2, KBTBD2, INSIG1, ANGEL1, SAFB2, ELK3, NT5C, RBM14, SLC2A4RG, CRTC1, ZNF10, ARL4D, AKT1S1, POFUT2, GRHL2, APLP1, RRAGD,
DCAKD, DNAJB4, ARFGAP1, TTC32, UCP2, TAOK2, P2RY1, GOSR1, PPP1R12C, EIF2D, HABP4, CAMKV, RIOK1, PLEKHG5, MUTYH, PCBD2, CHTF18, TNFSF11, MYO1C, CEP55, SARDH, SLC2A12, B3GALT6, BET1, DDX20,
COX18, NPIPA1, CIC, ZNF354C, ATP8B2, UTP15, MPP7, GALT, CSNK2B, YOD1, NCS1, GRM3, THAP2, IFNAR1, TTPAL, CNTNAP3, NDUFB3, UPP1, SPTSSB, RAD52, INTS7, RTN4R, OPA3, LRRC4, EEF1AKMT4,
PGGHG, TEFM, MAOB, NEIL3, TBCCD1, ACAP3, FZR1, SOD2, H3C2, MAP9, CTCF, H2BC5, PGCKA1, OGFR, RLIG1, IQANK1, FKBP14, H2AC7, CFAP68, KLHL12, DHRS12, CAPS2, WDR17, ZFTRAF1, HROB,
INTS15, ST6GALNAC4, GRAMD1C, RRAGC, CFTR, STXBP4, STXBP2, CATSPER2, TMEM52, TRIM25, TWF2, ARHGAP5, RAB11FIP5, LRP1B, SRCAP, FIGN, PHLDA3, ZNF687, TKFC, TPRG1L, ZNF786, RBMS2, UHRF1, PPP1R16A, PREB,
PHLDB1, CREB3L4, TBCE, U2AF2, B4GALNT3, FKBP11, RFWD3, PHF10, INTS8, HCFC1R1, MNAT1, PPP4R3B, PIM3, NPAT, CTDSPL, BUB3, OFD1, COPB2, TLE5, MYO5C, MACROH2A1, UBXN4, REPS2, PIK3R4, PIAS3,
BACE2, POLR3H, TTC5, GATD1, MAFG, SAP30, ZC3HC1, VAMP7, ENOPH1, RFC2, ARB2A, PSMD9, PSENEN, LRPAP1, OOEP, ZNF251, PEDS1, SIRAL1, RBM23, AARSD1, HMGXB4, GYG1, TPMT, NUP188, PTRHD1,
RAB21, GPN1, DRC11, DCTD, KCNMA1, VPS37A, ATOSA, ZHX2, TTF1, RPS28, USP12, AMN1, SZT2, SYNGR1, IGFBP6, DHCR7, ZBTB14, EPB41L4A, SH3PXD2A, ARSB, BRF2, YIF1B, FAM135A, INSIG2, TEN1,
CHMP1A, COL9A1, STX18, ATG9A, EXOC3, SCAMP3, GYS1, TSPYL1, SH3BP2, CFL1, IFT25, SEL1L3, ACTR10, RAC3, USP47, SELENOO, NEDD4L, PDCD5, PRMT7, ADD3, GRIK2, RBM7, CIAPIN1, ZNF217, FDX1,
MIPEP, LHFPL5, TRIP4, TAFA2, CYTH1, NADSYN1, MMP15, ITGA7, TAFAZZIN, ZNF724, RRP9, ARL2BP, GGH, ZFTA, PIGN, PPP2R2D, RUNX2, TBCEL, CDKN1C, ALG3, TNRC18, GGA3, B3GNT7, ZBTB11, HSD17B12,
KLHDC3, IPPK, SYT16, ASPHD1, ABCB10, VRK2, KCTD2, CCDC51, SGCE, FAM171B, CENPV, MARVELD2, NUP42, SERINC1, C1orf52, HACL1, TMEM230, FAF2, HNRNPUL2, SLC35E3, PDE5A, NOP10, GNAS, ARL5B, DLEU7,
MRPL52, DCUN1D4, GSR, NME3, ATP5F1E, SLC30A6, NMT1
